Down-regulated Genes In Pons Of YAC15Q Tg(hATXN3) Mice GSE117605
Homo sapiens, Enrichr library HDSigDB Human 2021

Study: GSE117605
Set type: gene signatures collected for Huntington's disease research
Resource: https://www.hdinhd.org/

Genes (1381):
GABRA6, DCXR, NABP2, SLC60A2, CHN2, NUP214, CEP162, POLR2C, GTF3A, MPC2, DPCD, KTN1, BARHL2, CEACAM7, GABRD, IGFBP7, OCSTAMP, RPLP2, PTGES3, SST, GRIN2B, SNAI2, PRICKLE4, SUDS3, SMAD4,
NEUROD1, MTHFS, FGF10, GAL3ST1, LAMA4, TP63, ITGBL1, UXT, SELPLG, CBR1, UBE3D, RWDD1, TAGLN2, SLC26A3, RPUSD1, EVA1B, IFITM10, GPX6, ZNF728, NDST4, H2BC7, PMS1, DMD, RAB5A, RPL32,
TGFA, POM121C, TRA2A, IDH3G, ERBIN, ZFP37, B9D2, CRIPT, ALKBH7, IL18, PLPP3, ZNF608, CAT, KLHL10, ZNF708, AKAP9, FHL2, BMP7, LRRC18, MYL9, TEX47, UIMC1, VPS25, COMTD1, CCL27,
PIK3R5, ZNF726, TOMM6, GCM1, CBLN3, FOXJ3, SH3RF3, MAST4, IFT25, NCF1, PPARGC1B, CD74, BAZ1A, POLR1G, CSMD3, EPHA6, CISD1, NIPBL, PCGF6, AXIN2, EBF1, CTXN3, CREBBP, DIAPH3, CEP112,
GATAD2B, PSMA2, FXYD5, NDUFAB1, OPTC, SHANK2, BOLA3, HECW1, PTCHD4, ASIC3, TSR3, PRR15L, TMA7B, LRRC8C, JMJD1C, HLX, HSPB6, CEP290, H2BC21, CNTN6, IFITM3, UBE2E1, USP50, KCNIP3, SS18L2,
RFX7, BMI1, SVEP1, H3C15, TACR1, GUCY1A2, PCDHGB1, GPS2, POGZ, DMRT3, OLIG2, BRWD3, MRPS24, ATAT1, PDCD5, BEX1, CCDC28B, APOO, PPP3R2, RACK1, HUS1B, CES2, CLOCK, PALMD, FBRSL1,
CATSPERE, PCDHA7, GABRR2, CARTPT, H1-4, CNTN4, CFAP45, ZDHHC21, CD79A, CEP20, FAU, TEDDM1, TYMS, CFAP144P1, AFF2, FMC1-LUC7L2, CCDC74B, SWT1, PCDHB13, SLC35B1, GABRG3, POU4F1, GLIS3, DCAKD, CCK,
NCOR1, MARCHF11, H2AC18, TTN, HERPUD2, ANKEF1, SAG, RPP40, MT-ND4L, BPTF, PCBP3, CORO6, HIF1A, PHF14, NEFH, CFAP126, MCMBP, PPFIA2, STK3, PITPNB, ATAD2B, NCOR2, LTBP2, NDUFA12, DZIP1,
ATAD2, PLAC9, HS3ST3A1, KIF24, TET2, MTERF1, INSL5, PRDM7, FXYD7, ZFAND6, CIBAR2, FAM193A, S100A8, RAD9B, HSD11B2, YIF1B, IFT70A, MMP12, PHACTR4, WDCP, PPDPF, SHC3, MT-ATP8, NXT1, NDST2,
ORC6, WBP1, TLCD3A, AQP6, IMP3, TRIR, CHIC1, PABPC1L, GJB2, GAS2L3, CMAHP, AKIRIN2, AANAT, NR4A2, SETD2, ZNRF3, CFAP300, SPDYA, CEP295NL, CCDC3, MCC, HSD17B2, NDUFC1, GFRA4, MRPS15,
NTM, TBC1D19, CPA6, PALM2AKAP2, SIGLEC24P, CCNK, LST1, SYCP2, GOLM2, RPL36, GPC6, CENPV, STAG1, NAT8B, ZNF716, H2BC8, MED29, APOC1, APBB2, CAMK2N2, RBM14, COX8A, ENTR1, DDTL, VMAC,
PRDM5, AJAP1, SPATA7, CEP76, LYRM1, RPS19BP1, PCBD2, FBXO4, GYPB, DCTD, DYNLL1, CCDC182, RPL27A, VKORC1, HYPK, ZNF865, H3C13, ZDHHC14, OSCAR, ZNF362, ATN1, UBC, SRGAP1, ISCU, SLCO1B3,
CEBPD, POLR2I, NDUFAF6, MT-ND5, BBLN, YPEL3, RP9, RPRD2, ARG2, PCDHGB8P, RALGAPA1, IL2, ATP5PD, CRYAB, PCGF1, LRRC39, RARA, EVI2B, TOX2, DPAGT1, TENT2, FTH1, ANO3, MDGA2, SLC7A15P,
ZKSCAN1, SLCO1B7, SMPX, GRP, BASP1, NCF1B, FN1, ARPP21, COMMD4, PTRHD1, SNAPC3, CEACAM1, STK32A, LRRC19, PRDM9, CD68, NUFIP2, PDE5A, ZNF804A, CFAP69, MT2A, GPR75, AMD1, COMMD3-BMI1, PCDHA8,
CD300LD, SCG5, NTSR2, NPAT, TMSB10, FMC1, MMRN1, ZNF729, MS4A6A, LRRC17, COX7B, HIF3A, ZNF418, PNPLA2, WDR44, RRBP1, ATF2, DUSP10, TCF7, ZNF718, CREB5, H2BC4, DUOXA1, TRMT112, NAT8,
MOG, MORN5, ERFE, DDX3X, SASS6, DCDC2B, ALKBH6, RPL37, SEMA6A, CTNNA3, DNM2, THOC7, ARID2, SMIM29, SCAPER, SLAIN1, PCLO, HRCT1, TM6SF2, DEXI, PCLAF, SMTN, HDAC9, RGS19, LAMTOR5,
NPY, IGFLR1, HS3ST3B1, SCML2, TSPAN18, RPL31, GNG3, TENM4, HYKK, BLOC1S1, OPN4, NDNF, HIPK2, VCAN, CD180, ERCC1, DERL3, MAMDC4, F2RL2, CREG1, MEGF11, ZSCAN2, DNAH11, GPR4, DCTPP1,
PDS5A, NBEAL1, PTCHD1, OR10H2, FIGN, POM121B, POU3F2, ANTKMT, RAB4A, TM4SF20, SLC35A1, BTLA, RNF111, NEUROD2, PPA2, ZNF182, PYY3, LRTM1, C8G, ITM2B, SCAND1, LXN, FOXD1, PPBP, CYSTM1,
H2AC19, REEP6, TTC9B, PDAP1, ERC2, TMEM160, H2BC10, CRELD2, NASP, PCP2, SNAP91, SPA17, SORBS2, H2BC6, GRK1, ZNF407, DCC, CLTC, ARFGEF3, ZNF280D, VIP, ANKRD34B, USF3, TMEM35B, IDUA,
RUNX2, ABI3BP, NT5DC2, ZNF333, COX5B, SLC26A1, PCDHB8, AOC3, MS4A6E, LBHD1, PHYKPL, CDKAL1, ZNF511, ANXA3, CCND3, CAPS2, PSMG2, FAR2, NDUFS7, ZNF490, RPL27, VPS37A, GRN, TRMT1L, GSTP1,
PSG7, ASXL3, MGP, SNRPG, TCP11L1, SAXO4, COX7C, NDUFS8, PABPC5, SLC6A20, BMP2K, FLI1, TMA7, RBIS, CABYR, RAMP2, TFAP2A, FYB2, ANGPTL3, TASL, FXYD2, FAM221B, PCM1, ZNF644, PCSK1N,
FAM107A, DST, RTRAF, SBK3, HPR, MFSD2A, DGKH, TPGS1, NRG3, MAMLD1, ATG10, PCDHB7, PCDHB11, ASH1L, EIF3K, GAS1, WASL, ZNF800, SLC22A8, FAM177A1, CCL11, SLC29A3, FAT3, CCDC121, NXPE2,
RPL28, SATB2, TPM2, QRICH1, OR52W1, LTBP1, NAALAD2, GDE1, INO80D, ZBTB20, CYBB, EP300, RAD50, DDT, ZFP14, BOD1L1, PPP1R17, SPATA9, ONECUT1, CDR1, TRIM40, ZMIZ1, PDE6A, ENDOG, VSIG8,
GSTM5, GPR87, HINT1, RINL, FGD4, CHGA, ATP11C, SNTG1, PYY, RPL10A, HP, PHF6, MEST, AGBL1, ANKDD1B, CNPY1, CSNK2B, SPAG17, SMAP1, IER5L, CKAP2L, ZFHX3, THAP7, MUCL3, EIF4EBP1,
TZMP1, CIAO2B, RBM14-RBM4, RERE, FZD3, DNAJC24, GP1BB, KAT2B, CACNA1F, PCDHGA7, ADH1A, KHDRBS3, RPGRIP1, MPP4, IL20RB, SP110, QSER1, ARID5B, FAM50A, BHLHA15, CCDC74A, CFAP47, GSTM2, ZNF784, GNG5B,
EPB41L5, PROSER3, SCMH1, NF1, ZNF136, SULT1A4, CRTAM, ZNF750, SACK1D, ZFP2, HSPB7, MKI67, SERTM2, GINS2, HGS, LENG9, NAA38, DDI1, BMPR2, CLEC2L, SAP25, RUNX1T1, H1-3, NEDD8, CALCA,
H2BC11, KCNJ16, FAM20A, MYH11, NCOA6, CAMK4, SPEF2, MTRFR, PSG4, NRXN3, CACNG3, XKRX, RAPH1, ZNF746, PSG6, OR10H1, SLURP1, USH1G, YLPM1, LYZ, RASL10A, LNPEP, ZNF580, KLHL17, CCDC18,
ELAVL4, SULT1A3, SNED1, TXLNG, RAD52, RAPSN, BCL2L15, ASAP2, ARHGEF33, ATP5IF1, METTL21EP, PARP2, KLF2, HMX2, DCDC2C, ZFHX4, GFRA2, MICAL2, FER, NDUFAF2, MT-ND2, NFIA, CNKSR2, MUC6, VAX2,
PP2D1, GABRB1, RBM4, COPS9, TIMM10, ANKRD17, DDX3Y, GAL, SEC24B, TIMM8B, GIGYF2, MYBPC1, ZNF280C, TREX1, LSM2, HCN1, DAP, STAC3, OSMR, CENPF, ZNF732, EXPH5, XPA, TMEM82, APC,
SI, TM2D1, VEGFB, POU5F1B, TAF9, POM121, WFDC1, PRRC2C, NDUFAF4, PCDH11X, SERPINA10, RPL21, PDE6H, EFNA2, FOXF2, SERF1B, BICRA, PDGFA, R3HDM1, IGF2BP3, ZNF208, CMYA5, IFITM1, SPATA31F1, S100A11,
SCAMP3, GNAI2, BSN, ARHGEF18, FBRS, ZNF804B, ARID1A, MMP13, RPL17, ZCRB1, MMACHC, MT1X, DIABLO, CEMIP, ARL8B, LRRIQ1, ZNF99, GLI3, XKR4, SOX18, BRI3, MFAP3, GFY, RPP21, CYP24A1,
ZBED6, FUT9, H2BC5, PXK, KRTCAP2, PLEKHN1, PGLYRP1, MRPL30, PTPRQ, TMEM258, DMXL2, NFKBID, KCNH5, SRGN, UBB, TMPRSS15, GPR151, ADH1B, CUZD1, CMTM7, ZNF382, ANKIB1, PLAGL1, PSMG4, POU6F2,
NFKBIB, UQCR10, ZNF609, NT5C, VPS13B, CDH15, SP2, COX7A2, FIS1, CEACAM21, C2CD4D, FEM1A, FAT2, EZHIP, FAT4, NPAS3, CSNK2A2IP, COCH, UPF3B, SLCO6A1, SH2D3C, KCNN2, PDE8A, SFRP5, CEP85L,
LY6G6E, METTL21C, HMGA1, GAB3, PCDHA6, PSMC4, RTL8B, ZNF595, LAMTOR3, IL12A, APPL2, ALG11, NEXN, NDUFB8, PLCB1, LRRC7, ACD, SULT1A2, OPRM1, MORN2, PIK3C2A, UPF2, SH3BGRL3, C1QL1, CDK12,
PRPF40A, KLK8, FDX2, SNCG, NMRK1, GRIN2A, CISD3, KMT5A, CEACAM6, ZFR, CRAT, CALD1, MS4A4E, SELENOM, NRK, ZNF488, CD33, APEX2, ATXN2, TEKT4, CFAP144, ALMS1, NFIX, RNASE1, GCNT7,
LETM2, HOXB7, LIN7A, TBCK, DPM3, HIVEP3, ZIC5, SPATA31F2P, MS4A4A, APOA1, PRDM8, FAS, ZNF90, GPR82, SLC13A1, SDCBP2, GDF10, PRKDC, CARMIL1, ZNF107, CDH12, NDUFA6, DKK1, NRXN1, FAM227B,
STAP2, SDF2L1, ZDHHC22, TMED3, REV3L, PF4, PFDN5, CREB3L1, CEP350, EMCN, TMEM150B, GRPR, PLEC, BLOC1S4, RPL38, NOP10, CXCR1, CCNB1, ZNF711, CEACAM5, PAPOLB, SF3B5, GLCCI1, GNG5, CRYAA,
GPR15, ZNF91, MT-CYB, CALR4P, HBA1, CHD7, ANKRD29, PRXL2A, GYPA, GIN1, RPL14, ZDBF2, ECHDC2, CARD11, PRR36, SLCO1B1, KCNA2, KANSL1L, CCDC183, GPX3, SPTA1, USP2, H2AC20, EXOC6, NEFM,
TRNP1, TNS2, GPATCH4, TH, RORB, TMEM150A, PDE3A, ZC3H6, MNDA, NLGN1, LRCH3, RPL19, CCER2, GNG13, MRPL53, ELOF1, HYDIN, SPATA33, GJA1, NPAS2, ETHE1, CXCR2, CCL8, RAB5IF, PAPOLA,
IFT43, OMD, H3C14, MUSTN1, NEB, KMT2E, PNO1, MAGEB16, PMP22, HSD3B2, MAML2, GAMT, CORO1B, FOXC1, CCDC171, CENATAC, ADNP, MED21, SYT10, MTA1, GPR171, MRPS6, SLC5A4, PPIC, FAM89B,
ZNHIT1, SGCD, SSC5D, DARS1, TRIOBP, CAPZB, PDE6G, SYNE2, CCDC146, IL16, OTOS, PRL, CHCHD10, GSTM1, SERF1A, HTR2B, HELZ, GPR183, STX19, PLEKHA5, MAP1B, DMRTC1, RPL4, PSG9, CAAP1,
RPS27L, CRAMP1, GLRX5, LCP2, BAZ2B, DOK2, EXOC4, GCHFR, IL2RG, MYBPC3, GPR139, DTNB, SNX3, HCFC1R1, VSTM4, LPP, CCDC59, ARHGAP21, DHRS3, ATP5MK, NDUFV3, KIAA1210, ZNF117, GYPE, TFG,
PILRB, TMEM158, KLF5, NRG1, NDUFAF3, RDH5, NSMCE4A, BTBD16, SLC5A12, FAM178B, CFP, CNOT4, TRPC6, NRN1L, ALG3, CALB1, POP7, WFIKKN1, QKI, ZNF652, HBA2, SNRPGP15, RASGEF1B, IL36G, DMRTC1B,
TAS1R3, STRN3, CENPX, ATG12, WDR89, IQCJ, CNOT3, ARHGAP6, PTPN22, ZNF398, KLF3, ACOT13, NAB1, COQ4, ABRA, PCDHB5, DLX6, H2AC4, TMEM108, FBXL22, BRCA2, DCST1, HNF1B, SEPTIN1, REV1,
GOLGB1, FA2H, CSF3R, PSG3, CST3, ZBTB6, RPS20, TG, RGCC, CNTN5, SMC3, CRYBA2, SLC35G2, POU3F1, NTSR1, CD209, MGMT, NDST3, RGS1, RIF1, ASCC3, CCSER1, DALRD3, GRIK2, PSG1,
EFCAB5, CHERP, ONECUT2, FCER1G, PAX8, COX6A1, PLA2R1, MYH7, PCDHB12, CARD19, SIGLEC6, AGPAT2, SAP18, CD72, ZNF292, EDF1, ELOB, MALSU1, GNAZ, SULT1A1, BEX2, LCMT2, P4HA3, NR2F1, EEF1AKMT1,
HSPB1, OGN, ANKRD12, IFT20, SMARCA1, CCDC66, FILIP1L, ABHD14A, TMEM60, MT-ND6, LAMP2, PYHIN1, KMT2C, ALAS2, RTN4R, TP53BP2, STARD6, LSM1, OLFML2A, PF4V1, HSD3B1, SYN3, PIBF1, CD248, MFAP4,
ZNF493, MORC2, MRPL34, CAVIN4, IFT70B, TAS2R4, GSDMA, HOXB6, RANBP9, CRLS1, PAIP2, EPSTI1, PURG, PDZD9, CDCA4, RIMS2, MRPL54, SEC24A, SYN1, POLR2A, ELK4, EIF5B, METTL27, MYLK4, COX6C,
PDIA4, TANC2, RPL18A, MTX1, LRRC36, RRAS, FAM186A, PACC1, ARGLU1, COX7A2P2, CBLL2, MBD5, CHRNB1, KRT28, RBM33, METTL23, R3HDM2, DLX3, SELP, XKR6, IL11RA, NETO2, GPRIN3, CCL13, APRT,
SLC38A6, HACD1, SFR1, PSG8, MALL, SLC8A1, TRPV3, ADAMTS6, PENK, AIG1, CFAP46, SHISAL2B, G6PC3, CBLL1, ANKRD34C, ASTE1, SIGLECL1, DYNLRB1, LSM7, GNAS, CDK2AP2, NCAM1, CSMD1, MED26, WHAMM,
CORIN, EPHX4, TNFSF13, ACTA2, HTR2A, NAV2, POU5F1, RTL8A, RBM38, NFAT5, LY6G6D, MIX23, FSTL4, THEM4, SYNE1, UQCRQ, PLIN4, SIGLEC1, UBA52, VEZF1, BNC2, EPAS1, TRPM6, KCNG1, KLF12,
RARRES2, ZNF600, CENPU, RPL13, CLDN4, ORMDL2, OVOL1, IQCK, KCNH7, HPCAL1, PTPRD, DNAJC4, TAOK1, PROSER1, ZGRF1, COX20, RNF180, RTCA, ZNF880, OLFM1, CATSPERZ, H2AC8, TAC3, NDUFB7, SLITRK3,
RPS5, BGN, MT-CO2, C5AR1, INKA1, ZNF235, GJB6, PRELID1, TMEM254, LRBA, GABBR2, SEC11C, GPR88, SPACA6, CCDC169, UQCRB, CLDN8, PBDC1, MRPS2, SRM, H2BC13, GNAT1, UBN2, YBX3, CD300LF,
PTGDS, ERC1, UBALD1, SELENOF, BAMBI, CRIP3, NPY5R, IRF6, MMAA, PCDH11Y, ZMAT1, CD24, ZFAND5, IGSF9B, MRTFB, MLIP, ADGRL4, MARK2, ZFP36L2, ONECUT3, EP400, WIPF3, LCA5L, CDKL5, B3GNT5,
LRRC75A, USH2A, CDK6, SHANK1, SAP130, DGKA, GLI2, POLQ, AKAP5, DHTKD1, FASLG, RTL8C, OR10H5, PPIL6, PCDHA9, GADD45GIP1, IL18BP, LEO1, PPP1R1A, CMTM5, IFITM2, CA7, ADH1C, NUP98, DPYSL2,
HES3, CCDC15, RTP3, LYSMD2, NCF1C, CBFA2T3
